Organism: Homo sapiens
Source: Harmonizome dataset NIBR DRUG-seq U2OS MoA Box Gene Expression Profiles
Set type: drug perturbation
Association: gene-drug perturbation associations by differential expression of gene following drug perturbation
Measurement: gene expression by RNA-seq

Increased expression (1):
RPLP2

Gene list: BA-73-MC77_1uM
Dose=1uM, Nolpitantium, Tachykinin NK1 Antagonists targeting TACR1 (Novartis, 108167)
Link: https://pubchem.ncbi.nlm.nih.gov/compound/108167
